# ezetimibe mus musculus gpl2995 gse39813 chdir

Organism: Mus musculus
Source: Enrichr library Drug Perturbations from GEO 2014
Set type: genes differentially expressed after treatment with a drug or compound
Resource: http://www.ncbi.nlm.nih.gov/geo/

Up-regulated or higher (122):
Spata20, Txndc2, Reep6, Spata6, Calm2, Mab21l3, Gm5617, Cby2, Tprn, 4930555G01Rik, Pabpc2, Spata4, Peg12, Gorasp2, 1700129C05Rik, 2610318N02Rik, Cst8, Ttc24, Rps7, Tssk2, Ube2s, 1700029H14Rik, Dido1, Cfap263, Pgk2,
Tesk1, Ubl4b, Nudt16l2, Actr10, Lpin1, Spz1, Rps25, Spmip9, Acer3, Stk35, Tfam, Prss39, LOC100134445, Rsph6a, Ccdc92, Bcl2l14, Tube1, Papolb, Eef1a1, Hmgb4, Spata24, Cypt1, Edf1, Ldha, Dnajb3,
Slc2a5, Acadsb, Peds1, 1700012A03Rik, Rnf126, Tex22, Trim36, Taf9, Ssty2, Sord, H2al1m, Rpl13a, H2ap, Tmsb10, Akirin2, Tmem53, Rnf19a, Kctd19, Akap19, Cytl1, Ppp3r2, Egln2, Ubqln3, Fam229b, Capza3,
1700034E13Rik, Morn5, Cnbp, Coxfa4l3, Arl2bp, Gapdhs, Fem1b, Fam187b, 1700013G24Rik, Ccny, Nbr1, Fxr1, BC048507, Gpi1, Garin2, 1700010D01Rik, Tmem239, Ggnbp1, Hspbap1, H1f7, Haspin, Rnf133, Micos13, Cct3, Pon1,
Eid3, Reep4, Crat, Nup155, Pbp2, Tcp10b, Kctd5, Ap1m1, Cd55b, Fabp9, Ptges3, Gabarapl1, Cdrt4, Adam5, Zdhhc4, Zpbp2, Mesp1, Fscn3, Ccna1, Ube2n, Ubc, Rpl41

Down-regulated or lower (92):
Rps10, Tnp2, Cox6b2, Rpl35, Rpl19, Ropn1, Lsm2, Scp2d1, Rps29, Jak3, Mtrr, Calm1, Cimap1a, Carhsp1, Tcp11, Tuba1a, Nupr2, Meig1, Acyp1, Dynlt1b, Mt1, Lcn2, Klk1b27, Gfer, Gstm5,
Atp5pf, Cypt4, Fam177a, Klk1b21, Rpl26, Wdr77, Hdac10, Hmgb4, Tomm7, Clu, Ndufa6, Tbc1d19, Ldhc, Fdx1, Crisp2, Cks2, Kctd2, Dynll1, Rplp1, Serinc3, Uba52, Uqcrq, Gpx4, Rpl7l1, Rps26,
Oaz3, Ndufa2, Rpl30, BC051628, Tsga8, Rplp0, Fabp3, Iqcf3, Morf4l1, Dema1, Ftl1, Fbxo22, Spmip10, Tor1aip1, Srp54a, Atp5if1, Serf1, Sord, Rps27a, Rabep2, Cct7, Rpl5, Dkkl1, Rpl38, Rps23,
Odf2, Rps14, Rps15, Pebp1, Apoe, Ube2c, Rps27, Mtnap1, Rpl32, Prm2, Ropn1l, Elob, Ndufa3, Grcc10, Smcp, Nabp1, Pgp

Study: GSE39813
